Display Typical Pathologic Ftd GSE77720 1
Mus musculus, Enrichr library RNAseq Automatic GEO Signatures Mouse

Study: GSE77720
Set type: genes differentially expressed between conditions of a GEO RNA-seq study

Up-regulated or higher (250):
Adgrg2, Rnf17, Ankdd1b, Wfdc1, Dhx32, Cdk17, Atp5mk, Tmem198b, Cyp2e1, Cckar, Anxa2, Zfp638, Gm20775, Gm17383, Fbxl5, Apcdd1, Stat6, Gm10604, Mgat4a, Iqgap2, Snx2, Gfm2, Grin3a, Cers5, Tnfsf8,
Gm15501, Npy1r, Ide, Nr6a1, Usp38, Pals2, Ces5a, Aplnr, Lrrn3, Trafd1, Rpusd4, Atrip, Hps4, Gm14434, Slc5a7, Mrtfa, Mettl14, Pwwp4b, Slc39a6, Kansl2, F8, Ptn, Nrl, Spata31f3, Agpat2,
6030445D17Rik, Kcnv1, Slc8b1, Anxa3, Oasl1, Gsdma, Palm3, Mrpl41, Celf1, Rpl31-ps8, Rps6kb1, Cttnbp2, Slitrk2, Stk32a, Anxa9, Tex30, Poln, Ciao2a, Ahctf1, Tspan2, Gm5641, Brinp1, Slfn5, Cd34, Gm14443,
Pcdha6, Rnf43, Dapk1, Gm8104, Gm10076, Rras2, Dnajc1, Apln, Isg20l2, Gm3636, Smad1, Samd15, Gpr17, Phf11d, Lrrc1, Vat1l, Ppp1r21, Gm3512, Gm1818, Slc26a11, Hoxa11, Col12a1, Rad21l, Ctnnd1, Cyria,
Ifit3, Cdo1, Wdfy4, Tmbim1, Rerg, Btaf1, 4930447C04Rik, Rhox4b, Grk5, Necap1, Ndp, Lcp1, Stom, Alms1-ps1, Il10rb, Rev1, Tmem255a, Ripply3, Gm12033, Chodl, Syce1, Ciapin1, H2bc24, Gm13288, Tex15,
Tmem164, Vps13a, Plscr5, Trpv2, Lrrtm2, Chn2, Fli1, Col23a1, GM20388, Krtcap3, Gm4366, Hoxd11, Calcb, Myom2, Rnf216, Nek10, Paqr7, Cisd3, Oprl1, Cd93, AW551984, Dusp10, Cobl, Gm15379, Prss41,
Adgrf4, Pstpip2, Slc10a4, Msn, Hspb8, Vezt, Lrrc55, Fbxo38, Cnppd1, Gm7672, Tef, Luc7l3, Ilk, S100a3, Sh3rf1, Desi1, Icam4, Ano6, Calca, Eef1akmt1, Myh3, Gm12715, Klf7, Plod2, Pbld2,
Ppcdc, Acsf2, Tmt1a3, Guca1b, Slc7a11, Chka, Cbx3-ps6, Gm21972, Las1l, Trib2, Plscr1, Ugt1a6a, Zfp458, Tubd1, Parvb, Gmpr2, Thap4, Ak4, Pafah2, Pin4-ps, Ttc23, Ogfod1, Rorc, Ift88, Rnf168,
Susd2, Hoxa10, Arap1, Kit, Ift52, Mybpc1, Sfi1, Rps27a-ps3, Chrm2, Ankrd6, Ibtk, Srpx2, Gm6838, Or12j5, Acin1, Ccdc137, Kcnj14, Cideb, Duxbl1, Myoc, Ei24, Samd7, Fer1l6, Igfbp5, Sppl3,
Fuca2, Layn, Apol9b, Oas1a, Efl1, Cdhr1, Prph, Pou2af3, Serpinb8, Mfng, Pomt1, Ccnc, Nat8f5, Nutf2, Ankle1, Slc38a2, Pate13, Gm15542, Terf1, Mctp2, Fbxo22, Inpp5b, Zfp92, Cd24a, Anxa7

Down-regulated or lower (250):
1700003F12Rik, 1810049J17Rik, 5930422O12Rik, 9130230L23Rik, A730061H03Rik, Aamdc, Loricrin, Acaa1b, Acer2, Ackr5, Actb, Adamts5, Adat3, Adnp2, Aldh1a3, Amer2, Amn, Angptl4, Ankrd9, Ano5, Dao, Apold1, Arl4d, Arrdc3, Aspg,
Atp5f1d, Atp6v0c-ps2, Avpi1, B430203G13Rik, Bambi, Bloc1s4, Cabcoco1, Capg, Capsl, Card9, Ccdc63, Ccdc85b, Ccn4, Cdk6, Cdkn2aip, Cfap20, Chchd7, Ciart, Cimap1b, Cisd1, Clec2l, Clta, Col6a3, Coprs, Cox5a,
Cox5b, Cox8a, Cpox, Cryl1, Cyp2u1, Dach1, Dand5, Dazl, Ddit4, Dlec1, Dnah10, Dnah12, Dnah2, Dnali1, Dtnbp1, Dusp1, Ebag9, Eid2, Eml1, Exo1, Ezh2, Fam216b, Fam217a, Fam228b, Fbn1,
Fbxl22, Fcer2a, Fndc5, Fos, Frem1, Fsip1, Fth1, Gadd45a, Garin5a, Gimap6, Gk5, Glp1r, Gm10146, Gm10645, Gm13204, Gm13285, Gm14057, Gm14288, Gm14416, Gm20472, GM20499, Gm21992, Gm26566, Gm26920, Gm2830,
Gm28308, GM28372, Gm28635, Gm38317, Gm4459, Gm45105, Gm7008, Gm7332, Gm7887, Gm7902, Gng13, Gpr157, Grap2, Grhl3, Gstm7, Guk1, H1f0, Hapln2, Hbq1a, Hcrtr1, Hivep3, Hlcs, Hmgcr, Hmgn1, Hoxc4,
Hsf2bp, Htr6, Hydin, Iba57, Ier2, Il12rb1, Il15, Il1r2, Ildr1, Impa2, Insig1, Irx2, Junb, Jund, Kcnk12, Kcnn1, Klf11, Klf2, Klhl10, Mafa, Krt10, Krt35, Lfng, Lpo, Lrrc71,
Lrrc74b, Lss, Mcts2, Mgl2, Mknk2, Mocs3, Mt2, Nckap5, Ndufa5, Ndufa6, Neil2, Nicol1, Nid2, Npas3, Npnt, Nr1d1, Nr4a1, Nr4a3, Ntn4, Ocel1, Oprd1, Osgep, Pard6a, Pclaf, Per1,
Pgam1-ps2, Phf19, Phospho1, Phyhd1, Pkd2l1, Plcd3, Plekhf1, Pnp2, Polr3e, Ppp1r35, Ppp4r1l-ps, Prob1, Prox2, Prr7, Pspc1, Pwwp4a, Ramp3, Rasl11b, Ribc2, Cck, Rnase1, Rnls, RP24-77E13.10, Rpl10a, Rpl13,
Rps4l, Rps6ka1, S1pr5, Scand1, Scara3, Sec24d, Sh3bp5, Sik1, Slc14a2, Slc5a11, Smad3, Spata17, Spsb1, Sptlc3, Stac3, Stx17, Tbxa2r, Tceal5, Tet2, Tifa, Timm10b, Tlr2, Tm6sf1, Tmem147, Tmem53,
Tmem86a, Tnfaip8l1, Tnfrsf11a, Tnrc6c, Tob2, Tpbgl, Tpt1, Trf, Trnp1, Trp53inp1, Tubb2b, Tymp, Upk1b, Uvssa, Vsig10, Xylt1, Zar1, Zcchc4, Zfp474, Zfp612, Zfp622, Zfp777, Zfp853, Zfp975, Zscan12
